Organism: Homo sapiens
Source: Enrichr library RummaGEO DrugPerturbations 2025
Set type: genes differentially expressed after treatment with a drug or compound
Resource: https://rummageo.com/

Up-regulated or higher (1260):
AADAC, AAMDC, AARS1, ABCC1, ABCE1, ABHD17C, ABI3BP, ABL1, ABL2, ACACA, ACBD3, ACKR4, ACLY, ACOT7, ACTG1, ACTL6A, ACTR10, ACTR1A, ADAM23, ADAM9, ADAMTS6, ADAMTS7, ADAMTS9, ADCY4, ADGRG6,
ADGRL2, ADGRL4, ADSS2, AFDN, AFF4, AGPAT5, AGPS, AHCTF1, AHCY, AHNAK2, AK6, AKR1B10, ALCAM, ALDH18A1, ALDH1A2, ALDH7A1, ALG2, ALPK3, ALX1, AMOTL1, AMOTL2, ANGPT2, ANGPTL2, ANKRD50, ANLN,
ANO10, ANO2, ANXA2, ANXA5, AP1S1, AP2B1, AP2M1, AP3B1, APBA1, APBB2, APLP2, APP, ARCN1, ARF4, ARFGEF2, ARFGEF3, ARHGAP23, ARHGAP24, ARHGAP29, ARHGAP31, ARHGAP9, ARHGEF15, ARHGEF28, ARHGEF7, ARL2,
ARL8B, ARMCX1, ARMCX3, ARMCX6, ARPC1A, ARPP19, ARSJ, ASAP1, ASAP2, ASAP3, ASCC3, ASPH, ATF6, ATG4A, ATP11C, ATP1B3, ATP2C1, ATP6V1C1, ATP6V1D, ATP6V1H, ATP7B, ATP8B1, ATP9A, AURKA, B3GALNT1,
B3GLCT, B3GNT5, B4GALT2, B9D1, BACE2, BAG3, BAZ1B, BBS7, BCAP29, BCAR3, BCHE, BCL10, BCL6B, BFAR, BGN, BICD1, BLMH, BMAL2, BMP2, BMPR2, BMS1, BMX, BNC1, BPNT2, BTBD1,
BTBD10, BTBD7, BTG3, BUB1, BZW1, BZW2, C1orf115, C1QTNF5, C1R, C4orf46, C5orf22, C6orf141, C8orf48, CABLES1, CACNA2D1, CACNB3, CALCRL, CALHM5, CALR, CALU, CAMK2N1, CAMSAP2, CAND1, CAPN2, CAPRIN1,
CAPZA2, CARD10, CARD6, CASKIN2, CASP7, CAV2, CAVIN1, CCDC178, CCDC47, CCDC80, CCM2L, CCNB1, CCND1, CCNYL1, CCT4, CCT5, CCT6A, CD109, CD163L1, CD276, CD2AP, CD34, CD55, CD59, CDC23,
CDC27, CDC42BPA, CDC42BPB, CDC42EP5, CDC5L, CDCA7L, CDCA8, CDH11, CDH13, CDH5, CDK2AP1, CDK4, CDK7, CDYL2, CENPE, CENPS-CORT, CENPW, CEP170, CEP89, CFDP1, CFI, CFL2, CHEK1, CHST1, CHST14,
CHST3, CISD1, CKAP2, CKAP4, CKAP5, CKS2, CLCN3, CLCN4, CLEC14A, CLEC1A, CLIC4, CLIP1, CLTC, CNIH1, CNN3, CNOT12, CNRIP1, CNTLN, CNTNAP3, CNTNAP3C, COA7, COBLL1, COL1A2, COL4A1, COL4A2,
COL4A5, COL5A1, COL5A2, COL8A1, COLEC12, COPA, COPB1, COPB2, COPG1, COPS3, COPS4, COPS6, COPS8, COX7A1, CPE, CPNE2, CPSF2, CPT1C, CRIM1, CRK, CSE1L, CSNK1A1, CSNK2A2, CSRP1, CTIF,
CTNNA1, CTNNB1, CTNND1, CTSB, CTSL, CTTNBP2NL, CUL2, CUL5, CXADR, CYB5R3, CYSTM1, DAAM1, DAD1, DAPK3, DARS2, DBN1, DCAF12L1, DCBLD2, DCTN2, DCTN4, DCTN6, DCUN1D3, DDB1, DDIAS, DDR2,
DDX1, DDX52, DEGS1, DENR, DEPDC1, DESI2, DHFR, DHX29, DIPK1B, DIPK2B, DIS3, DKK3, DLC1, DLGAP5, DMD, DNAH11, DNAJB5, DNAJC18, DNAJC3, DNM1L, DNMBP, DNPEP, DOCK1, DOCK4, DOCK6,
DOCK7, DOK5, DPH3, DPY19L1, DPYSL3, DST, DSTN, DTL, DUSP14, DUSP4, DYNC1H1, DYNC1I2, DYRK3, DYSF, E2F7, ECD, ECE1, ECSCR, ECT2, EDIL3, EDN1, EEA1, EEF1E1, EFEMP2, EFNA5,
EFNB3, EGFL7, EGFLAM, EGFR, EHBP1, EHD2, EHD4, EI24, EIF1AX, EIF2B2, EIF2S1, EIF2S2, EIF3A, EIF4E, EIF4G1, EIF4G2, EIF5B, ELAVL1, ELOC, EMC1, EML1, EMP1, ENAH, ENG, ENY2,
EOGT, EPAS1, EPB41L2, EPHB2, EPHB4, EPN2, EPRS1, ERC1, ERG, ERH, ERO1A, ERRFI1, ETF1, ETV5, EXOC5, EXOC6, EXOC6B, EXT1, EXT2, EXTL2, F2R, F2RL2, FABP5, FAF2, FAHD1,
FAM107A, FAM107B, FAM114A1, FAM124B, FAM162B, FAM171A1, FAM171A2, FAM171B, FAM174B, FAM222B, FAM234A, FAM241A, FAM43A, FAR2, FARP1, FARP2, FBLIM1, FBN1, FBXL7, FBXO30, FBXW11, FDPS, FER, FERMT2, FGD1,
FGD5, FGF13, FGF16, FGFR1, FHL2, FILIP1L, FKBP10, FKBP14, FKBP1A, FKBP7, FKBP9, FLNB, FLT1, FMNL2, FN1, FNBP1L, FNDC3B, FNDC4, FOCAD, FOXC1, FOXC2, FOXL1, FOXM1, FRMD4A, FRMD6,
FSCN1, FSTL1, FXR1, FZD4, G3BP2, GABPB1, GALNT1, GALNT2, GANAB, GAPDH, GARS1, GART, GAS2L3, GBE1, GBX2, GCSH, GDF3, GFM1, GFOD2, GFPT1, GINS1, GINS2, GINS3, GINS4, GJA5,
GJD3, GLB1, GLRX3, GMNN, GNA12, GNAI1, GNG12, GNL3, GNPNAT1, GOLGA4, GOLIM4, GOLM1, GOLT1A, GORASP2, GOT2, GPR161, GPR173, GPR37, GPRASP2, GPRIN1, GPT2, GRB10, GRIK5, GSPT1, GSTCD,
GTF2H1, GTF2IRD1, GTF3C4, H2AZ1, HACD3, HBS1L, HCCS, HDAC2, HDGFL3, HDLBP, HEATR5A, HECTD1, HECW2, HMGA2, HNRNPC, HNRNPLL, HNRNPR, HOMER1, HOXA10, HOXA11, HOXA5, HOXA9, HOXB5, HOXB7, HOXC10,
HOXC9, HOXD3, HOXD4, HOXD8, HOXD9, HRNR, HSD17B12, HSD17B14, HSP90B1, HSPA13, HSPA4, HSPA5, HSPB1, HSPD1, HSPG2, HUWE1, HYAL2, HYOU1, IARS1, ICA1, ICAM2, IDE, IFT56, IFT81, IGF2BP1,
IGF2BP2, IGF2BP3, IGFBP2, IGFBP4, IKBIP, IL6, ILF2, IMMT, INHBA, INPP5A, IP6K1, IPO11, IPO5, IPO7, IPO9, IQCJ-SCHIP1, ITFG1, ITGA5, ITGAV, ITGB1, ITPR2, ITPRID2, ITSN1, JADE3, JAG2,
JAM3, JOSD1, JPT2, KANK1, KANK2, KATNAL1, KAZN, KCTD15, KCTD3, KDELR1, KDELR2, KDELR3, KDM1A, KDM5B, KHDRBS3, KIAA1191, KIAA1549, KIAA1549L, KIF11, KIF14, KIF18A, KIF1B, KIF1C, KIF20A, KIF23,
KIF3C, KIF5B, KIFBP, KIRREL1, KISS1, KLHL23, KPNA2, KPNA3, KPNB1, KRT18, KSR2, LAMA4, LAMB1, LAMC1, LAMP1, LAPTM4A, LAPTM4B, LARP4, LATS2, LDLR, LDLRAD2, LDLRAD3, LEO1, LGALS1, LHFPL2,
LIMA1, LIPG, LMAN1, LMCD1, LMNB2, LNX1, LOC102724023, LRCH2, LRIG3, LRP12, LRP5, LRP6, LRPPRC, LRRC1, LRRC40, LRRC41, LRRC59, LRRC8A, LTBP3, LUZP1, LYPD6, LYPLA1, MAD2L1, MAGED1, MAGED2,
MAGI3, MAGT1, MALSU1, MANF, MANSC1, MAP1B, MAP1LC3B, MAP4, MAP4K4, MAP4K5, MAPK12, MARCHF3, MARCHF5, MARCKS, MARCKSL1, MARK1, MAST4, MBNL2, MBTPS2, MCAM, MCFD2, MCU, MECOM, MED12, MED14,
MED20, MEGF8, MELK, MEOX2, METAP2, MEX3B, MEX3D, MFAP1, MFAP2, MGAT4B, MGST3, MINPP1, MLIP, MMP1, MMP10, MMP12, MMP14, MMP15, MMP2, MMRN1, MMRN2, MNAT1, MOCS1, MORF4L2, MPG,
MRFAP1, MRPL15, MRPL30, MRPL39, MRPL40, MRPL51, MRPS27, MRTFB, MTAP, MTHFD1L, MTMR2, MTREX, MTX2, MXRA7, MYCT1, MYH10, MYL6, MYL6B, MYO10, MYO1B, MYO1E, MYO6, MYOF, NAA15, NALF1,
NANOS3, NAT14, NAV1, NBAS, NCBP1, NCKAP1, NCS1, NDC1, NDN, NDRG4, NDST1, NDUFS1, NECTIN2, NECTIN3, NEDD1, NEDD4L, NEDD9, NEK6, NETO2, NFE2L1, NHSL1, NLGN4Y, NMD3, NME7, NNMT,
NOMO1, NOVA2, NOX4, NPR1, NPTN, NQO1, NR2F2, NR5A2, NRARP, NREP, NRP1, NRP2, NRSN2, NT5DC2, NUDCD1, NUDT21, NUMB, NUP133, NUP98, NXN, NYNRIN, OAT, OGFOD1, OLA1, ORC5,
OSBPL6, OSBPL9, OTUD6B, OTUD7B, P3H1, P3H4, P4HA3, PABPC5, PACSIN3, PAFAH1B2, PAICS, PAIP1, PALM2AKAP2, PALMD, PALS1, PAPSS1, PARVA, PAWR, PCBD1, PCCB, PCDH1, PCDH10, PCDHAC2, PCDHB16, PCDHGA11,
PCGF2, PCLAF, PCM1, PCNA, PDCL, PDE10A, PDGFA, PDGFB, PDIA4, PDIA6, PDLIM3, PDLIM4, PDLIM5, PDS5B, PECAM1, PERP, PFKM, PFN2, PGM2, PGM2L1, PGM3, PHACTR2, PHETA2, PHLDA1, PHLDB1,
PHTF1, PHYHIP, PIGN, PIK3C2A, PIK3CB, PIMREG, PITPNB, PKD1L1, PKIA, PKIG, PKP4, PLA2G4A, PLA2R1, PLAA, PLAT, PLBD2, PLEKHG1, PLEKHG5, PLIN3, PLIN4, PLOD1, PLOD2, PLPP1, PLS3, PLXNA2,
PLXNB1, PMEPA1, PODXL, POGLUT2, POGLUT3, POLA1, PON2, POPDC1, PPFIBP1, PPIB, PPIC, PPIL1, PPM1D, PPME1, PPP1R3B, PPP1R3C, PPP2CB, PPP2R1B, PPP2R3A, PPP3CA, PRDX1, PRELID2, PRKAA2, PRKCE, PRKCSH,
PROCR, PRPF38B, PRR11, PRRC1, PRUNE2, PRXL2A, PSMA7, PSMB5, PSMC1, PSMC2, PSMC3, PSMD1, PSMD10, PSMD11, PSMD12, PSMD14, PSMD2, PSMD5, PSMD7, PSME4, PTGES3, PTGFRN, PTGIS, PTGR1, PTK2,
PTK7, PTP4A1, PTPN11, PTPN14, PTPN21, PTPRG, PTPRK, PTPRM, PUM1, PUS7, PWP1, PXDC1, PXDN, PYCR1, PYGO1, QSER1, RAB11FIP5, RAB13, RAB1A, RAB23, RAB2A, RAB33B, RAB3B, RAB5A, RABEP1,
RABGAP1, RAD23B, RAI1, RAI14, RALA, RAMP2, RAN, RANBP2, RAPGEF3, RAPH1, RASAL2, RASIP1, RASSF8, RBBP9, RBFOX2, RBMS2, RBMS3, RCAN2, RCN1, RDX, REEP3, REXO2, RGS12, RGS5, RGS7BP,
RHOB, RHOC, RHOJ, RLIM, RNASE1, RND3, RNF185, ROBO4, ROCK2, RPE, RPGRIP1L, RPL26L1, RPS27L, RPS6KA2, RRBP1, RRP36, RSPRY1, RTL6, RTL8C, RTN4, S100A13, SACK1D, SAE1, SAMD5, SASH1,
SCARA3, SCARB2, SCD, SCN5A, SCN8A, SCRN1, SDC1, SDC3, SDCBP, SEC13, SEC14L1, SEC23A, SEC23IP, SEC24A, SEC24B, SEC24D, SEC31A, SEC61A1, SEL1L, SELENON, SEMA6B, SEPHS1, SEPTIN10, SEPTIN11, SEPTIN2,
SEPTIN8, SERBP1, SERPINH1, SETD7, SFRP1, SGCB, SGCE, SGMS1, SGO2, SH3BP4, SH3D19, SH3GLB1, SH3PXD2B, SHCBP1, SHE, SHISA4, SHROOM2, SHROOM4, SIX5, SLC12A2, SLC16A1, SLC16A2, SLC19A1, SLC29A1, SLC2A10,
SLC35F2, SLC38A2, SLC39A14, SLC39A7, SLC41A2, SLC44A1, SLC7A11, SLC9D1, SLK, SLTM, SMAD1, SMARCA1, SMARCA5, SMARCC1, SMARCD1, SMG8, SMOX, SMTN, SMURF2, SNAI1, SNAPC1, SNCAIP, SNCG, SND1, SNRPC,
SNRPF, SNRPG, SNX4, SNX6, SNX7, SNX9, SOAT1, SOCS6, SOX17, SOX18, SOX4, SOX7, SPAG9, SPART, SPATS2, SPECC1L, SPNS2, SPRED3, SPRTN, SPRY1, SPRY2, SPSB1, SPTAN1, SRFBP1, SRGAP1,
SRI, SRP54, SRPK1, SRPK2, SRPX, SRPX2, SRRD, SRRM3, SSR3, SSRP1, SSTR1, ST8SIA2, STARD13, STAU1, STEAP1, STIL, STIP1, STMN1, STT3A, STXBP1, SUPT16H, SUV39H2, SWAP70, SYNCRIP, SYNJ2,
SYNJ2BP-COX16, SYNPO, TACC1, TACC2, TACR1, TANC1, TARS1, TAX1BP3, TBC1D16, TBC1D3E, TBC1D7, TBC1D9, TBX18, TCEAL4, TCEAL9, TCF15, TCIM, TCP1, TEAD1, TEAD2, TEAD4, TFF3, TFG, TFRC, TGFB1I1,
TGFBR2, TGM2, THBS1, THRAP3, THSD1, THSD4, THSD7A, TIE1, TIMM23, TINAGL1, TIPE1, TIPE3, TIPRL, TJP1, TJP2, TLCD3A, TLCD5, TM4SF18, TM7SF3, TM9SF3, TMED2, TMED7, TMEM132A, TMEM237, TMEM26,
TMEM47, TMEM51, TMEM54, TMEM98, TNFAIP1, TNFSF15, TNS2, TOGARAM1, TOP1, TOX2, TP53, TPGS2, TPM4, TPST1, TPX2, TRAF7, TRAM1L1, TRAM2, TRIM32, TRIM37, TRIM6-TRIM34, TRIO, TRIP10, TRIP12, TRIP6,
TSKU, TSLIG3A, TSPAN12, TSPAN5, TSPAN6, TSPYL5, TTC28, TTLL10, TUBA1A, TUBA1C, TUBB, TUBB3, TUBB6, TULP3, TWF1, TWSG1, TXN2, TXNDC17, TXNDC5, TXNDC9, TXNRD1, TYMS, UACA, UAP1, UBAP2,
UBAP2L, UBE2G1, UBE2H, UBE3A, UBQLN1, UBR3, UBTD1, UBTD2, UBXN2A, UCHL3, UGDH, UGGT1, UNC13B, UNC45A, USHBP1, USO1, USP12, USP13, USP14, USP39, USP48, USP9X, UTP11, VAMP3, VAMP5,
VANGL1, VAPB, VAT1, VCP, VDAC1, VDAC2, VEZT, VIM, VIRMA, VKORC1L1, VPS26A, VPS35, VPS35L, VPS41, VWF, WASF1, WASHC4, WASL, WDFY3, WDHD1, WFS1, WNK3, WSCD1, WWC2, WWTR1,
XPO7, XPOT, XPR1, XRCC5, XXYLT1, YAP1, YBX3, YES1, YIPF3, YIPF6, YKT6, YME1L1, YTHDF2, YWHAE, YWHAG, YWHAQ, ZBTB38, ZBTB8A, ZC3HAV1L, ZDHHC16, ZDHHC9, ZEB1, ZFPM2, ZFR, ZFYVE9,
ZMYM4, ZMYND8, ZNF146, ZNF205, ZNF462, ZNF521, ZNF532, ZNF618, ZW10, ZWILCH

Down-regulated or lower (1272):
ABCA2 ABCA5 ABCA7 ABCB1 ABCD2 ABHD17A ABHD18 ABHD3 ABTB1 ACAD10 ACAD8 ACAP1 ACBD4 ACSF3 ACSS1 ACTR5 ADA2 ADAM8 ADAMTS10 ADAMTS14 ADAMTS8 ADAMTSL4 ADAP1 ADAT2 ADCY7
ADGRE1 ADGRE2 ADGRE3 ADGRE5 ADGRG5 ADHFE1 ADPGK ADRB2 AGAP5 AGAP6 AGBL2 AGER AIF1 AIFM3 AIM2 AKAP17A AKAP8L AKNA AKT2 ALDH3B1 ALDH5A1 ALG13 ALOX15B ALOX5 AMPD3
AMT AMY2B ANKMY1 ANKRD10 ANKRD13D ANKRD22 ANKRD23 ANKRD44 ANKZF1 ANO8 AOAH AP1G2 APBB1IP APBB3 APOA2 APOBEC3A_B APOBR AQP9 ARAP1 ARAP2 ARHGAP15 ARHGAP25 ARHGAP27 ARHGAP30 ARHGAP4
ARHGAP45 ARHGAP9 ARHGEF1 ARHGEF6 ARID3B ARID5A ARL11 ARL4C ARMH1 ARRB2 ARRDC1 ARRDC2 ARRDC5 ARSA ASAH1 ASB2 ASGR2 ASTL ATAD3C ATF7IP2 ATG10 ATG16L2 ATG4D ATM ATP10A
ATP2A3 AUP1 AUTS2 AVIL B3GALT4 BANK1 BATF BBIP1 BCL11A BCL2 BCL2L15 BEST1 BEX2 BGLAP BIN2 BIRC3 BLNK BMAL1 BMP8A BMP8B BTAF1 BTK BTLA BTN2A1 BTN2A2
BTN3A1 BTN3A3 C10orf143 C11orf21 C12orf42 C16orf86 C19orf38 C1D C1orf162 C1QA C2CD2L C2orf68 C3orf62 C5orf58 C9orf72 CA5B CACNA2D2 CACNA2D3 CACNB1 CACNG2 CADPS CALB1 CALCOCO1 CALY CAMK1D
CAPN10 CAPN3 CARD11 CARNS1 CASP1 CATSPER2 CBFA2T2 CBFA2T3 CBX7 CCDC146 CCDC154 CCDC159 CCDC17 CCDC200 CCDC30 CCDC57 CCDC66 CCDC88B CCDC88C CCL3 CCM2 CCNL1 CCR1 CCR2 CCR5
CCR6 CCR8 CD163 CD19 CD1B CD1C CD1D CD1E CD2 CD22 CD226 CD244 CD28 CD300E CD300LB CD300LF CD33 CD37 CD3D CD4 CD40LG CD44 CD48 CD52 CD53
CD6 CD7 CD72 CD74 CD79A CD79B CD80 CD84 CD86 CD8A CD96 CDC42SE1 CDH26 CDK11A CDK5RAP3 CDKN2D CEACAM4 CEBPD CEBPE CELA1 CELF2 CELF6 CEMP1 CENATAC CENPT
CEP95 CEPT1 CERKL CES4A CFP CHI3L2 CHKB CHL1 CHPF CIDEB CIITA CIMAP2 CLASRP CLCNKA CLDN15 CLDND2 CLEC12A CLEC17A CLEC1B CLEC2D CLEC4D CLEC4E CLEC7A CLK3 CLNK
CLSTN1 CLYBL CNKSR1 CNNM3 CNTRL COA5 COL9A2 COLQ COQ8A COQ8B CORO1A CORO7-PAM16 CPT1B CR1 CR2 CRB2 CRB3 CREBRF CREBZF CRIP3 CROCC CROCC2 CRTC1 CRTC2 CSAD
CSF2RA CSTA CTC1 CTLA4 CTSH CTSW CUL9 CXCR3 CXCR5 CXorf38 CXXC1 CYB561D1 CYBA CYBB CYBC1 CYLD CYSLTR1 CYTH1 CYTH4 CYTIP DCAF4L1 DCAF8 DCT DCUN1D2 DDHD1
DDX39B DEF6 DEGS2 DENND1B DENND1C DENND2D DENND4B DENND6B DGKA DGKD DGKZ DHRS1 DLEC1 DMAP1 DMTF1 DMXL2 DNAAF3 DNAH1 DNAH17 DNAI2 DNAJC4 DNASE1 DNHD1 DOCK11 DOCK2
DOCK5 DOCK8 DOK1 DOK2 DOK3 DOK6 DPEP2 DPEP3 DPPA4 DTHD1 DTX1 DTX4 DUSP28 DYRK2 DZANK1 ECHDC2 EDAR EEIG1 EFCAB8 EFHC2 EHBP1L1 EHF EIF3CL ELMO3 ELMOD3
EMB EME2 EML2 EML3 ENGASE ENO3 ENPP5 ENTHD1 EOMES EPHB6 ERCC5 ERMARD ERMN ERN1 ERO1B ERP27 ERVK3-1 ESR1 EVI2B EVL EZH1 FAM110A FAM229A FASLG FBXO41
FBXO44 FBXO9 FCER1A FCER2 FCGR1A FCHO1 FCHSD1 FCMR FCRL1 FCRL3 FCRLA FCRLB FCSK FERMT3 FGD2 FGD3 FGL2 FITM1 FLT3 FLT3LG FMNL1 FMO5 FOLR2 FPR2 FRMPD3
FUT7 FXYD7 FYB1 FYRD1 GAB3 GABBR1 GABPB2 GAPT GASK1A GATA1 GBP5 GCA GCNT4 GDPD3 GFI1 GFRA2 GGA3 GGT7 GIPR GK5 GLCCI1 GLRX GLT1D1 GMFG GMIP
GNA15 GNAL GNG2 GNG7 GNLY GOLGA6C GOLGA7B GOLGA8B GPA33 GPCPD1 GPR155 GPR171 GPR174 GPR183 GPR55 GPR68 GPRASP1 GPRIN3 GPS2 GPSM3 GRIN2C GRIN3A GRK2 GRK3 GRM2
GSDMB GSE1 GSTK1 GUCY2C GZMB GZMH GZMK GZMM H2BK1 HACD4 HAVCR2 HCAR2 HCK HCST HDAC10 HDAC6 HECA HEMK1 HENMT1 HEXD HGD HHIPL2 HKDC1 HLA-DMA HLA-DMB
HLA-DOA HLA-DPA1 HLA-DQA1 HLA-DRA HLA-DRB1 HLA-F HNRNPH1 HPGD HRH2 HS3ST3B1 HSD17B4 HSD17B7 HSH2D HSPBAP1 HTR3A HVCN1 ICAM3 ICOS IDNK IFFO1 IFI30 IFNG IFNL1 IGFLR1 IGLL5
IGSF6 IKBKB IKZF1 IKZF2 IKZF3 IKZF5 IL10RA IL11RA IL12RB1 IL16 IL18 IL18RAP IL1RN IL21R IL24 IL27 IL27RA IL2RA IL2RG INO80D INPP4A INPP5D INTS6L IPCEF1 IQGAP2
IQSEC1 IRAG2 IRAK4 IRF1 IRF3 IRF4 IRF5 ITGA4 ITGAL ITGAM ITGAX ITGB2 ITGB7 ITIH3 ITK ITPRIPL1 JAK3 JAML JARID2 JMJD7-PLA2G4B KAT8 KCNA3 KCNAB3 KCNC3 KCNH3
KCNIP2 KCNK13 KCNMB1 KCNN4 KCTD13 KCTD18 KDM5D KDM7A KIAA0513 KIF21B KIR2DL3 KIR3DL2 KIZ KLF2 KLF8 KLHDC4 KLHDC7B KLKB1 KLRB1 KLRC2 KLRK1 KMO KPNA5 KRI1 KRT74
KYNU L3MBTL1 LARGE2 LASP1NB LAX1 LCK LCN10 LCP2 LEF1 LENG8 LETMD1 LFNG LGALS12 LHPP LILRA1 LILRA5 LILRA6 LILRB1 LILRB2 LILRB5 LIMD2 LINGO3 LIPN LLGL2 LMNTD2
LMTK1 LOC102724971 LONP1 LOXHD1 LOXL3 LPAR2 LRCH4 LRFN1 LRRC39 LRRK2 LRRN2 LRRN3 LTB LTB4R LTB4R2 LUC7L3 LY6G5B LY86 LY9 LYPD2 LYPD6B LYST MACROH2A2 MAF MAFB
MALT1 MAP3K2 MAP3K8 MAP4K1 MAPK8IP3 MARCHF1 MARCHF9 MASP2 MAST3 MBNL3 MBOAT1 MC1R MCEMP1 MCF2 MCTP2 MDM4 MEFV MEI1 MFSD6L MFSD8 MIB2 MICAL1 MIF4GD MIGA2 MKNK1
MLLT6 MNDA MOB3B MPO MPP7 MPPE1 MRNIP MRPS25 MS4A1 MS4A14 MS4A4A MS4A4E MS4A6A MS4A7 MSL2 MSS51 MUC20 MUTYH MXD1 MXRA8 MYB MYBL1 MYBPC3 MYO15B MYO18A
MYO1F MYO1G MYOM1 MZB1 MZF1 N4BP2L1 N4BP2L2 NAALADL1 NADSYN1 NAIP NBEAL2 NBPF10 NBPF11 NBPF12 NBPF19 NCAM1 NCF1 NCF2 NCF4 NCKAP1L NCR3 NDRG2 NDUFA2 NEK8 NEU3
NEURL1 NFE2 NFKBID NHERF1 NHLRC3 NIBAN3 NIT1 NKTR NLGN3 NLRC3 NLRC4 NLRP1 NLRP4 NLRP6 NME8 NMNAT3 NOD2 NOP53 NOTCH2NLC NPIPA2 NPIPB11 NPIPB2 NPIPB4 NPIPB5 NPL
NPRL2 NR1I2 NR4A1 NSUN5 NSUN6 NUDT22 NUGGC NUP210 OCEL1 OCM OFD1 OGG1 OGT OLIG1 OR52N4 OR56B1 ORM1 ORM2 OSBPL2 OSBPL7 OTULINL OVGP1 P2RX5 P2RX7 P2RY10
P2RY13 P2RY14 P2RY8 PABIR2 PABIR3 PABPC1L PAFAH2 PAG1 PAIP2B PAN3 PARP15 PARP8 PARVG PATL2 PAX5 PAXX PBX4 PCDHA6 PCED1A PCED1B PCGF3 PCOLCE PCSK7 PDCD1 PDE6B
PDE7A PDK3 PDZD4 PER2 PFDN5 PGAP3 PHC3 PHF1 PHF12 PHF21A PHKA2 PHKG2 PHYKPL PIGH PIGL PIK3IP1 PIK3R5 PILRA PIM2 PIP4P1 PITPNC1 PKN1 PLA2G4B PLA2G6 PLCB2
PLCE1 PLCG2 PLEKHA2 PLEKHG3 PLXDC2 PLXNC1 PMS2 PNISR PNKD PNKP PNMA3 PNOC POLG2 POPDC2 POU2AF1 POU2F2 POU6F1 PPIAP40 PPIL2 PPM1K PPM1M PPM1N PPP1R17 PPP1R2 PPP1R3E
PPP1R9B PRDM1 PRG2 PRKCD PRKCQ PRKCZ PRKRIP1 PROCA1 PRPF38B PRR33 PRR5 PRRT4 PSMB10 PSTPIP1 PTCD1 PTCRA PTGER2 PTGER3 PTGIR PTK2B PTPN18 PTPN2 PTPN6 PTPN7 PTPRC
PTPRCAP PTPRJ PVRIG PXYLP1 PYGM PYROXD2 R3HDM2 RAB11FIP4 RAB37 RAB4B RABGAP1L RABL2A RAD9A RADX RALGPS1 RAMP1 RAP1GAP2 RASAL3 RASGRP1 RASGRP2 RASSF1 RASSF3 RBM33 RBM47 RBM6
RCAN3 RCOR3 RCSD1 RDH16 RDH5 REC8 REG4 RETREG1 RETREG3 RFPL2 RGS14 RGS2 RHEX RHOH RHOXF1 RIC3 RIN3 RINL RIPK3 RIPOR2 RNASE6 RNASEH2B RNASET2 RNF125 RNF166
RNF175 RNF227 RNF43 RNF44 RNF7 RNPC3 RNPEPL1 RORA RPGRIP1 RPS6KA1 RSKR RSRP1 RTN1 RTP5 RUBCN RUBCNL RXRB S100A12 S100A4 S100Z S1PR4 S1PR5 SACK1H SAMD3 SAP25
SASH3 SATB1 SBK1 SCGB1C2 SCIMP SCML4 SCN4A SCNN1D SCYL3 SDR39U1 SDSL SEC31B SECISBP2 SELL SELPLG SEMA4A SEMA4D SEPSECS SEPTIN1 SEPTIN6 SERPINF2 SETD6 SETDB2 SEZ6L SFI1
SFMBT2 SGF29 SGPP2 SH2B2 SH2D1A SH2D2A SH2D3A SH3BP1 SH3BP2 SHISA8 SIDT1 SIDT2 SIGIRR SIGLEC11 SIGLEC7 SIGLEC9 SIPA1 SIRPB1 SIRPG SIRT7 SKAP1 SLA2 SLAMF1 SLAMF6 SLC11A1
SLC12A9 SLC15A2 SLC16A6 SLC22A15 SLC22A25 SLC25A42 SLC25A45 SLC28A3 SLC34A1 SLC35H1 SLC37A2 SLC49A3 SLC60A2 SLC6A20 SLC7A3 SLC7A8 SLC9A8 SLCO1B1 SLCO3A1 SLFN12L SLFN13 SMAP2 SMIM34 SMIM35 SNTG2
SNX10 SNX20 SNX27 SOAT2 SORCS3 SORL1 SP140 SPAG8 SPATA13 SPDYE16 SPDYE4 SPECC1 SPG11 SPG7 SPI1 SPIDR SPIN2A SPINK2 SPNS1 SPSB3 SPTSSB SRRM2 ST8SIA1 STAC3 STARD3
STAT4 STAT6 STIM2 STIMATE-MUSTN1 STK10 STK17B STK26 STK38 STK4 STX16 STX4 STXBP2 SUGP2 SULT1A1 SUSD3 SYK SYTL1 SYTL3 SYVN1 TAF10 TAF1C TAFA1 TAFAZZIN TAGAP TARBP1
TBC1D10A TBC1D10C TBX21 TCIRG1 TDRD6 TEC TEKT4 TELO2 TENM1 TENT5C TEP1 TEPSIN TESK1 TFAP2E TFR2 THEMIS2 TIAM1 TIGIT TIMD4 TINAGL1 TIPE2 TIRAP TLDC2 TLR1 TLR10
TLR2 TLR5 TLR8 TLR9 TMC6 TMC8 TMCO4 TMCO6 TMEM116 TMEM131L TMEM150B TMEM156 TMEM175 TMEM229B TMEM268 TMEM63C TMEM71 TMEM86B TMIGD2 TMPRSS13 TNFAIP2 TNFAIP8 TNFRSF13B TNFRSF13C TNFRSF14
TNFRSF18 TNK2 TNNI2 TNNT3 TNXB TOGARAM2 TP53I13 TRABD TRAF1 TRAF3IP3 TRAPPC10 TRAPPC12 TRAPPC14 TRAPPC2 TRAT1 TREML2 TRERF1 TREX2 TRIB2 TRIM52 TRIM73 TRIM74 TRMT10B TRPC6 TRPM2
TRPV1 TRPV2 TSC22D3 TSEN54 TSGA10IP TSLIG3C TSPAN16 TSPAN2 TSPAN32 TSTD1 TTC16 TTC22 TTC24 TTC31 TTC32 TTC34 TTC39C TTLL3 TTR TUBGCP6 TVP23A TXNIP TYK2 TYROBP TYSND1
UBAP1L UBASH3A UBXN11 UCN UCP2 UMODL1 UNC119 UNC13D UNC5CL UPK3A USF1 USF2 USP15 USP20 USP25 UTF1 UTS2 UVSSA VAMP1 VAMP8 VAV1 VCAN VDR VILL VIPR1
VMAC VNN2 VPREB3 VPS16 VSIG4 WAS WBP1 WDFY2 WDR45 WDR49 WDR86 WDR91 WIPF1 WNT1 WNT10A WNT6 WNT7A XCL1 XCL2 YPEL3 ZAP70 ZBED2 ZBED5 ZBP1 ZBTB25
ZBTB37 ZBTB40 ZBTB48 ZBTB7B ZC3H12B ZC3H12D ZC3H8 ZDHHC17 ZFAND2B ZFAND4 ZFP14 ZFP3 ZFP36 ZFYVE27 ZFYVE28 ZGLP1 ZMAT1 ZMYM6 ZNF101 ZNF135 ZNF136 ZNF141 ZNF154 ZNF169 ZNF208
ZNF211 ZNF212 ZNF224 ZNF276 ZNF316 ZNF333 ZNF335 ZNF337 ZNF33A ZNF383 ZNF385A ZNF397 ZNF429 ZNF431 ZNF439 ZNF44 ZNF493 ZNF506 ZNF514 ZNF518A ZNF519 ZNF529 ZNF546 ZNF549 ZNF550
ZNF558 ZNF586 ZNF641 ZNF655 ZNF671 ZNF682 ZNF688 ZNF692 ZNF699 ZNF700 ZNF736 ZNF75A ZNF76 ZNF783 ZNF793 ZNF80 ZNF808 ZNF814 ZNF83 ZNF831 ZNF862 ZRSR2

Set: GSE60217 1 V 2 INOSINE HUMAN
Study: GSE60217
